Gene set: LJP005 A375 24H-AS-601245-3.33
Species: Homo sapiens
Database: Enrichr library LINCS L1000 Chem Pert
Set type: genes differentially expressed after treatment with a drug or compound
Resource: https://clue.io/

Up-regulated or higher (76):
IL10RA, MAFB, RGS2, NKG7, SCGB1D2, H2BC12, H4C8, SCGB2A1, SPDEF, NCF2, PLK2, PRF1, IL7R, MKNK1, CX3CR1, HP, LCN2, GZMB, NUAK1, EPHX1, GPX3, GCLC, CHMP4A, SIK1, XIST,
CCL4, FOSB, TMEM158, CXADR, GPNMB, S100A8, CLU, NDRG1, ODC1, CD163, CHI3L1, CD14, EPAS1, CCL20, H2BC5, H2BC12L, SLPI, ADAMTS1, GLUL, EGR1, ATF3, ENO2, CXCL9, STEAP1, SLC11A2,
ASNS, MMP1, ARG2, GADD45A, CCL5, GATA3, FCGR1BP, MYC, BCAT1, SLC2A3, DDAH1, TFRC, HMOX1, TNFAIP3, SOD2, ID2, STC2, H1-2, H2BC9, PMAIP1, GADD45B, C1QB, LYN, MICAL2, BLNK,
VTCN1

Down-regulated or lower (44):
ACTA2, ADGRG6, AHR, ARHGEF40, ATP10B, CD58, CDCA4, COL3A1, DKK1, EDNRB, EIF5, EPHA3, ERBB3, FABP7, GAS1, GAS7, GPX2, HPGD, ITGA6, LDLR, LGALS3BP, LYPLA1, MANSC1, MED13, MGP,
MIA, MX2, NES, NET1, NFIB, NMI, OAS1, PCM1, PLAT, POSTN, S100B, SOX10, SPARC, SPINK1, SRPX, SVIL, TSPAN8, TUBB6, VCAN
